tretinoin homo sapiens gpl6244 gds4180 chdir (part 3 of 3)
Homo sapiens, Enrichr library Drug Perturbations from GEO 2014

Study: GDS4180
Set type: genes differentially expressed after treatment with a drug or compound
Resource: http://www.ncbi.nlm.nih.gov/geo/

Up-regulated or higher, continued:
POLR1G, DUSP4, HMCES, XYLB, IGF1R, CDK14, MRPL46, C1orf198, NDUFB6, PGAP2, MSI2, KATNB1, SAV1, STOML2, CHCHD4, HTT, RBM48, PRPF19, SNORD32B, ARL8B, CHR12-88445561, RMI1, AK2, RPLP0, CHR5-87678724,
APOLD1, KRTAP4-4, TUG1, CHR17-36387176, DCAF5, FLJ38379, ORC4, DNAH14, SLN, MTRR, SAMD4B, CHR22-41773287, CHR12-76709761, RNF182, CHR20-37390497, AF130101, FASTKD5, MMEL1, FBXL5, LAMC1, CHR6-52844053, CHR6-20043171, FOXN1, KCNN1, THAP4,
PSMD8, SSH2, NOLC1, TET2, PRELID1, CHR8-28388036, CHR12-27905917, ZBTB10, SLC35E1, EHF, CHR1-207222613, CXCR6, LOC100652824, TMEM39B, NETO2, MYC, TAF6, LINC00467, USP8, THAP11, CHR4-117218969, SNHG4, LOC100130744, CHR6-39508517, CAB39,
LRCH1, TMEM216, KRTAP15-1, MOSPD1, LIAT1, MED14, C10orf88, OR1A2, CHR3-10079339, PRDM2, BICRAL, FOXK2, DUSP22, RNF169, RGSL1, MEN1, RPL27A, MIR222, DTWD2, NUP85, CHR10-35231976, BHLHE41, ZBTB11, CDK13, GIT2,
CHR22-22210832, FLJ40453, EPM2A, OR4C46, FARSA, ASAP1, PHF20L1, SNORA71A, SELENOF, CHR16-21653721, TMEM141, CHR1-147994313, AK130032, MRPL50, TRAF3, EIF3D, PLAG1, RNF135, ARL2BP, SLC39A14, MTMR2, MRPL16, UQCRQ, SLC30A6, LOC642980,
MIX23, MTERF3, MYCBP2, SMURF2, PVR, SLF2, CMTR2, ZSWIM1, DIAPH2-AS1, STOM, RSPH3, LRRC37A6P, HDIP1, CLDND1, CHR7-104973345, CHR14-57291374, CCL5, ILRUN, LTBR, CHR7-6056642, FITM2, DYNLL2, ATXN10, NCOA7, SRFBP1,
CD36, CHRX-10550959, KIAA1191, MRPS11, MED13L, SPDYE7P, SNORA19, CABP7, CHR4-178102791, CHRX-81256776, ELAC2, DOCK10, CTCF, NME4, PUM3, PURA, SNORA40, HARS1, MAP4K4, BX648694, SLC3A2, TXNRD2, PIK3R4, CHR10-74456234, ATMIN,
CHIC2, ZBTB41, CHR5-55421596, CHR1-31902614, CHR12-83415769, TRIOBP, NDUFA6, EIF2B4, FANCG, GLIPR2, PIN1, SPATS2L, PPTC7, GATAD2A, METTL18, PUS7, SETD3, HDAC8, GMPS, CA2, KLHL18, FNIP1, LOC100996702, VGLL1, GET3,
USP46, CSN1S1, TRAPPC4, IL17RE, PPIL2, GLB1L2, PPWD1, NKAP, FANCM, CDC25A, DSN1, UBE2E1, WDFY2, GRPEL1, CCDC15, FAM13B, DNAJC2, CLASP1, ANO6, HVCN1, VAMP7, CAMK2D, GTF2H5, PPP3CA, LINC00268,
CXADR, CHR6-106731586, CHRX-100077741, RREB1, IGFBP7, SPARC, MRM1, ETV6, ABLIM1, SF3B6, CHR9-98667392, TMED10, DDR2, CLEC16A, LMAN2, IGF2BP1, SPZ1, CHR3-32214241, RBM33, KCNH2, LOC100130093, LINC01446, ZNF506, ZNF10, IFI16,
ZNF675, INKA1, REEP5, MRPL32, MON2, CHR20-29543802, CHR8-129011540, LINC00208, CHR15-34607027, NTHL1, POP1, ANGPTL1, RFESD, GLCE, IFT70A, CCL8, TESC, ANAPC4, RPL18, FLJ42627, TAGAP, CLCN5, SLC39A8, FADS3, CHR5-179274130,
MAX, BC020735, PRDX1, HELLS, FGFR3, USP48, CDS2, ZNF234, CHR4-56367875, PCGF6, STATH, GATA2, SNORA38B, CLEC4D, QPRT, BAGE5, PPP1R12A, CHR11-87833271, NOTCH1, PRKAB2, FLJ45248, PPA1, CHR19-29422011, DGUOK, MSMO1,
SLC17A9, SNORA41, RNASE2CP, SLC22A16, DIPK1C, USPL1, AK8, ZBTB14, CHRX-45621210, AMOT, PIGX, ZNF41, CHR2-178903731, H2BC13, EFCAB14, CHR4-178378381, CHR10-120972658, COX5B, DSG1, C2CD2L, TMEM97, DCBLD1, RPAP2, AURKA, TAGLN2,
MYNN, ADK, CHR3-61724903, CHR2-114438791, NDUFAF6, STXBP4, AF090895, ADAM20, MEF2D, CHR16-3202680, CHR18-1324086, MRPS17, CHRX-69670872, CHR3-110612323, HCFC2, LRRIQ4, RNASE3, KRT38, NAA35, RAB27B, MINDY2, SNRNP27, CHR21-33910395, NELFCD, CHRX-139174525,
USP28, CERT1, METTL4, ZCCHC10, RTTN, TUBD1, CHR9-30832223, CHR11-118706818, RUNX1, EXOSC8, ZNF407, TMEM14EP, TLN2, MRPL40, LINC02912, EDRF1, SERPINA7, PSMA6, CHR11-75646064, SLC11A2, CHRX-135653974, ATR, PSMA2, CDH8, PREX1,
CHR3-101221099, TARP, IFT57, H3-3B, SNX27, TPSB2, YY1, SCAF11, DHRS12, MIR7-2, KLHL28, CHST4, RGS20, BIN3-IT1, CSE1L, ZNF70, PTPN20, BRCC3, FBXO30, SFR1, CHR5-165036683, ARIH2OS, CHR9-74517466, NLRP4, CENPBD1P,
CHR1-246589421, LOC613037, LOC100134317, CHR5-17346069, GPHRB, PIK3CA, RNF180, CCND3, ANAPC1, CHR4-174538057, CHR9-72499558, NAE1, CHR2-220455706, H1-4, SMYD5, SNORD42B, CHR11-4309175, CHR2-70139930, MLX, HPS3, TRIB2, RIPK2, ZNF43, CIAPIN1, PLA2G2F,
CRTAP, ZXDA, AF221846, GSKIP, CHR13-73687155, CHR12-102183692, EXOSC1, CHR13-86158988, WDR4, DNMT1, TMCO1, FIP1L1, SNORA4, POLE3, RBMXL1, ATP2C1, SATB1, CEP76, PER2, ASTE1, OR10H3, MIR147A, PPP2R2B, SRSF11, ATP1B1,
CEP68, CHR4-155465189, TPT1-AS1, SPDEF, TIPARP, FAM219B, MTMR12, TRIM51, UHRF1, CTSH, POLR2C, ZNF678, VWC2L, GK5, VMP1, CBFA2T2, CHR9-43065609, GRIA4, BNIP3, AMZ2, ADH6, LOC100132356, BTF3L4, AMER1, CSTF1,
CHRX-132286920, MRGBP, DNAJB14, PDE6A, ELAVL2, LRCH3, RPL10, CHR4-160428610, CHR2-202946701, JAG1, DGCR11, RICTOR, CHR10-51611224, FOSL1, SLC20A2, CHR14-58759105, CAPZA1, PTPN13, RNPS1, CDC123, MMP9, PTCH2, AF531436, CSNK2A3, TOGARAM1,
TOB2, ARMC9, FCGR2C, FAHD1, ARHGEF9, EPS15L1, PTPRG, FRMPD1, PCNX4, METTL9, CHR20-33064279, PEAK3, BC067843, KLHL6, ENAH, KLHL20, KHDRBS2, TNFAIP3, TGDS, LRBA, ARIH1, ZNF585B, IGFBP4, VPS50, OAF,
STK17B, CHR12-123767581, MRPS26, NPTN, DSCR4, USP32, PLAGL2, H4C15, PILRA, GPAM, USP13, P2RY2, CHR8-141950763, PSMB6, CHR11-4731698, LPL, CHR3-101133477, SNORD15A, RING1, FANCC, SAMD13, IDI2, SMG7, DAD1, MRPL42P5,
NUP58, CHR1-111307128, FUCA1, CHR4-109573412, RNF38, LOC100128816, CHR1-147825760, LOC148696, CACNB1, RPUSD3, FAM86DP, KRTAP19-6, ODAD2, ORAI2, CHR12-123720311, BTBD3, NAPG, CHR6-82920157, CHR17-40800769, DNASE1L3, ROCK2, MT1G, CLK2P1, FAF1, EIF4A1,
MAP3K1, ASNSD1, TFAP2A, REM1, DYRK1A, RRP8, ADAM10, MOAP1, NUDT7, CHR15-40243007, CHR15-37343131, TTC7B, FAM89B, USP32P2, AP1G1, CNOT6, PPIG, GK, CHR14-64118217, SIRPD, XAGE1B, CHR19-38785274, LIN52, DMTF1, UTP4,
BPTF, TAF4, GUSBP9, ETV5, ALG8, NDUFA12, ZCCHC14, CHRX-69616223, AMMECR1L, CHR7-6214935, OR1C1, GPHN, CYB5R4, CCNC, CHR19-223261, CHR6-152230345, SLC35G2, ANP32A-IT1, CHR17-4089717, SRR, NMT2, SF3A1, PLCG1, ZNF319, METTL21A,
TMEM64, MYLK2, LOC100233156, NFE2, SIGLECL1, CHR7-101977380, CHR8-11793451, CHR15-30966044, MED21, MIEN1, SNRNP25, LSM12, DNAJB9, CHRX-26179941, CCNT2, SNORD41, XPOT, GABPA, AK126609, LIX1, UBE4A, KDM3A, CHR1-111397514, CENPO, RTKN,
PPP2CB, CHR2-88316066, DNAJC21, NUS1, FAM222B, ZSCAN21, CHR20-49179645, SLC2A3, CHR1-45246420, ARID5B, EIF2S2, SLC4A7, CHR11-118464808, SNORD105, VMA21, CKAP5, MTX2, SETD6, HEATR6, CHRX-3635503, AK000013, NCBP1, POMP, SLFN12, BBS5,
CSRNP2, CREB3, AK098726, FCF1, EIF3L, CHR3-197721580, TMEM215, RASSF2, YBEY, CAP2, SNORA50A, BRPF1, CHR3-171955387, DYM, PEX7, OR11H12, ANXA2, POFUT3, KCMF1, COX11, CHR20-11799739, ZNF584, ZNF473, ZNF317, CHR1-210547612,
DHX9, NEU3, HHLA2, FSCN1, DNAJC8, CENPE, WDR47, LDLRAD3, CHRX-11134313, TTC19, CHR15-56926313, CHR16-79298463, FAM86FP, TBC1D4, NUDT8, PDK3, YJU2B, EMC4, NFXL1, MORC2, CHR1-149161699, GPS1, SNORA23, CHR12-49286011, PRKCI,
FAM76A, ECT2, CXCL2, CERK, SNORD96B, MST1R, RPL23AP32, LOC100130927, ART3, DENND10, PDE3B, ZNF277, CHR9-109442590, CLCN2, C3AR1, PIEZO1, FLT1, CLOCK, ARFIP1, DNAJC16, HEMK2, BMAL2, SEH1L, PTCD3, PLAC8L1,
LIN28A, C2CD3, AHR, PODXL2, ERCC8, MPO, DAAM1, CHR4-105895922, SRRM1, CHR12-130800346, CHR11-47841844, CHR9-5092475, TM2D2, SRBD1, BAP1, PLD6, CNKSR3, ODR4, KRTAP10-9, NOP10, GPR84, RAPGEF1, GNPTAB, CHR7-105223699, C3,
UBALD1, CHR9-133325341, SYNRG, PPME1, SEC24A, LOC645195, CHR3-121374451, MAK16, NISCH, PICALM, GNG4, CHR4-132779107, PLPP1, FADD, UBE2NL, ERCC3, CHR5-180729071, OR2K2, CHR1-247367963, NAA50, CLTC-IT1, SNORA25, FBL, MTDH, LYRM4,
IMP4, THAP9-AS1, CHRX-135180507, LINC00965, TULP3, PIK3C2A, FIZ1, PHF5A, SNORD45C, CHR6-28448575, SLC49A4, BTBD9, IL27RA, FAM153CP, MAN2A1, MRPS33, PPIL4, TMEM70, CHR19-16509770, CHR16-28892885, SLC25A37, AVPR1B, FTH1P5, RRAGA, RAPGEF6,
FAM27B, CHR7-64483688, UQCRFS1, MAP1LC3B, MRS2, POTEM, RPL38, NUP98, IKZF1, SKI, YWHAZ, CHR7-66762741, DHCR24, B4GALT7, NECAP1, LDHA, SECISBP2L, PIP4P2, GLRA4, CHR7-18847902, NFKBIB, CHR3-128533246, AGO2, VTI1B, DLEU1,
CHR19-36238766, CHR2-11691898, ARHGEF17, NCAPH, SLC25A17, PSME4, BRSK2, ZNF618, SNORD79, CNKSR1, TCF4, ATRAID, VPS39, FNTB, HYCC2, CLN6, CHRX-68892441, H3C4, ATP6V1F, CHR1-193701114, TBC1D31, AFG2A, TUBA8, AXIN1, CHR7-54427687,
H3C13, COLEC10, CCDC86, TERT, CR1, PAPOLA, CHR3-101381008, NUP93, C8orf44, GPLD1, LOC100131195, CUL2, SLC35F2, ARL3, JMJD6, LRIT3, TWF1, VEZT, MCFD2, MTFMT, PAX5, VAMP3, LRRC37A2, NVL, LSM5,
ASS1, ABCC4, CDK1, SMCO2, FAM133CP, TOB2P1, SEC61A1, QTMAN, CHR1-149728341, UBE3D, VEGFA, F8A3, DIABLO, SNORD74, PRTG, STXBP1, DEFB131A, SMAGP, TRAPPC1, LOC728138, KCTD7, RPL7, MPI, MARVELD3, RTL4,
POLR2F, CHR1-43662191, ALG10B, ADAT1, CIPC, EFNA2, NOA1, UFD1, CDKAL1, RASAL2, CHR1-229670936, YY1AP1, CHR5-130995566, FAM229B, IKZF3, CHR16-84073639, DKFZP434F142, SCLY, ZMIZ1, MAP1B, CHR5-170294148, YWHAE, TAF1B, MRPS25, DNAJC25-GNG10,
TEX15, ZNF16, CDC42EP3, KGD4, ZNF561, MIR196A2, PPM1A, CHR5-85959067, ZNF484, CHRX-136723330, YPEL2, MPV17, AEN, LMNA, PHF7, GPS2, NEIL3, RARS2, ZNF737, SIKE1, ATAD5, PAK2, EMC2, COMMD6, TNRC6B,
SLC19A2, ATP6V1G1, CHR9-124110410, SERTAD2, H4C14, SCAMP3, CHR15-101092130, ZDBF2, NPY, SLC17A6, TNRC18, BCAS3, IL1RN, BCAP29, LINC00474, AK000146, CHR17-31157347, PYGB, DTYMK, RBM26, MSL2, ZBTB42, TNFRSF21, LRGUK, IFNA13,
MUCL1, ZNF286B, RRP15, TRAPPC9, H3-5, HFM1, CLLU1, KRT73, DMXL2, RNU4ATAC, RBMS2, LHX6, CHR17-21132941, ALG14, SBDS, SHLD2, RAD18, CHR9-33575593, ARID5A, PHLDB2, NRXN3, SLC4A11, PEAK1, IPMK, ZFP64,
GPATCH2L, MNAT1, TMEM209, MAST2, USP45, CHR10-76311249, PNPLA8, POPDC3, HIVEP1, TMEM131L, L17330, UGCG, TOPORS, SPG21, TRAPPC5, VAC14, ANKRD16, SMCP, HP1BP3, CHRNA5, TYMS, RAF1, SFMBT2, CHR7-53558131, ERI1,
NPIPB6, CNOT2, CHR10-29163441, GALNT1, SIMC1, DNAAF2, EFHC2, CHR14-84639174, SNORA20, CHR8-74892112, PRPF38A, C9orf40, TMA7, GNAT2, CHR1-8856726, CHR22-44546622, THUMPD1, EEF1AKMT2, CHR6-31746682, IQGAP2, VPS25, CHRX-132665854, MKLN1, SNHG1, CYP27B1,
TMX1, ZRANB3, SEPSECS, CPM, ARL4A, RNASE12, CMC1, CHR19-53788200, CHR5-177805221, PITPNC1, CHR8-48580439, SLF1, AY358728, GTF2F1, CHR4-6872553, GSTA4, NPIPA5, PFDN6, FBXO36, CHR10-35215810, CHRX-20003277, DRC9, CHR1-238489069, TANGO6, SLAIN1,
LOXL4, KRTAP4-5, SND1-IT1, SLC25A33, BRCA2, FYCO1, LYSMD1, KIF18A, CHR6-34653419, HEATR5A, CCL18, CHR6-119136826, CCSER2, CHR11-16864130, CREM, POLR3A, CHR4-48108205, ANKRD12, ENC1, ELL, PIK3CB, EFNA4, UBE2N, CSNK2A2, RPL14,
XYLT1, SYNJ1, TCF12, POLR1D, OR6T1, CHR4-68613104, PSMF1, CHR12-15824744, PHKA1, AKAP9, MT1HL1, USP18, AK074630, PTGER4, CHR11-118865363, ABO, ESCO1, CHR11-62634346, YIPF5, FLJ00290, LIN37, RTCB, PHKG1, UGDH, SLX9,
TXNL4A, ALKBH7, CHR16-30712755, ARFGAP3, LCMT1, FCGR2A, CHR1-65451718, AHCYL1, DUSP11, NT5DC3, STOX1, SCML2, RBSN, DNAJC14, CD55, LOC595101, ALKBH5, TAB2, SLCO4A1, EFCAB7, ANKS1A, H4C5, ADARB1, ALG3, IGSF8,
NOB1, FHL1, CHR6-129082953, TBL1XR1, BRWD3, CHR6-50980732, RAB6D, MIER3, GALNT11, CHR5-32234981, CHR2-90060997, METTL15, CEP170P1, TRMT1L, UBL5, STEAP3, EMC3, SETMAR, SHISA6, CHST12, GSTTP2, ACTN1, ABHD11, ZNF790, TSC22D1,
SAMD3, NUP133, CHR16-68919579, NDUFS3, RPL23A, ZNF148, NIPAL2, HNRNPUL1, SUMO1P1, TAF1, NUBPL, SNORD96A, ZNF304, BAG3, CHR11-17074212, NCOA6, LOC100132832, FAM234B, CHR15-30935256, ZNF57, MDH2, ITM2A, BRIP1, RIOX2, ACTL7B,
CAMK1, VPS13A, MYO1C, SLC16A10, UTP23, SEMG1, AF216583, EPS8L3, NCAPD3, NEUROG1, LOC100131581, DDHD1, RHOT1, UCKL1, CHR2-47918385, ARF2P, DTD2, ZSCAN5B, CHR16-29550686, LOC100129888, PAIP2, MRPL19, DGKD, TREML4, AKR1B1,
LSM14B, CPEB4, TEX9, MYL1, KCTD6, KRT33B, LAPTM4A, NAT10, TMEM231, CHRX-117048308, SDE2, SRI, PHTF2, CHR1-152372264, MICALL2, MCM3AP-AS1, IPO5, NUDCD3, LOC728407, XPNPEP3, ZSCAN2, GJC1, SNX20, ADGRF3, AF116642,
MIR15A, CHR9-38147559, MED11, HEATR1, CAD, ZNF75A, PPP1R27, ATPSCKMT, RAP2A, MT1E, MEX3B, HROB, CEP20, AF116698, TMEM67, TUBB6, DRC8, GPX1, SKP2, PEX11B, BRIX1, CHR1-160296006, LYZ, SNRPB2, LOC100506990,
ADNP, BAGE4, SAAL1, GIGYF2, LNPEP, HP, MAD2L1BP, ALMS1, CENPQ, SLC25A51P1, PYCR3, PUSL1, CHR19-12107733, MINDY1, PDPR, LOC646358, GEMIN7, WNT10B, ARL6, ERG28, CHR11-75548690, COQ4, VWA3A, PXK, APEX1,
CHR4-56278902, ABHD5, BCO2, MLH1, CLCC1, GPR180, BPNT2, TP53TG3B, SLC25A32, EMC7, TAB3, MRPL30, PSMD2, CHR6-52956059, OSBPL8, CHR1-58522152, AFF2, TOMM34, CHR17-1209779, PPP1R12B, POLR2I, FBXL12, HIKESHI, KCNK1, ISOC2,
POLR2J3, IFT70B, CHR16-70266985, CHR11-111253970, ASGR2, DNAJB3P, STT3A, DCLRE1A, CHR2-159883654, SNX31, BCL2L10, RGPD6, LRRC8C, CLEC4E, NDUFAF3, MRPL10, ATP6V1G2-DDX39B, CHRX-102057968, CENPK, TAF9, COX18, SAMD15, KCNRG, TFB2M, CDC37L1,
VDAC1, TSKU, NUSAP1, RAB35, SDC2, CHR1-147781101, H2BC18, AR, SNORA75, CHR7-143451825, UBE2L3, CHR8-62544571, HERPUD1, CHR10-105072325, SF3B5, CHAC2, CHR12-42093054, ZNRF4, CCNG1, GPR63, ADGRF5, CHR7-86848028, ZNF566, SLC39A11, PDILT,
CASC2, TCEA3, CHR1-70646122, AGA, CHR3-183171732, LINC00518, CHR5-63691127, CA5BP1, CHR14-28735151, CCDC134, KCNA10, FLJ43763, FBXO8, C5orf15, CHR12-119326369, ACOT13, UVRAG, ATP7B, PSMD12, CSPP1, PRMT1, JMJD1C, LY86, EIF4E2, TMEM256,
SNORA52, CCDC88C, MIR31HG, RTL8A, ST8SIA3, CHRY-26429376, WDR75, LIPC, MTOR, MXI1, ITM2C, QARS, MC1R, FAM86B2, OR10G4, CHR1-176585925, PGRMC2, TM9SF3, GGPS1, PERP, FAM120AOS, CHCHD6, CHR6-16205332, OR6Q1, CHR12-42052567,
CHR4-119527708, PPARG, TM4SF18, YBX3, CHR1-28151157, CHRX-37351804, LRRC18, SLC35A4, ARRDC4, CHR3-47973404, HOXA6, CENPH, CHR9-5094097, INVS, POC5, RASL11A, C21orf91, SLC38A1, IL18R1, CHR19-54158399, RNGTT, GAS5, ZNF766, NDC1, MRPS5,
CHR6-53018696, COX10, CHR10-94429500, BNIP3L, LOC100130691, CHR1-157831250, IL17B, ABHD13, TPD52, TRAF5, RUVBL1, SPATA31G1, TRIM27, CHR22-26360239, CHR5-76878947, CFTR, GOLM2, SCARNA8, CD83, TMEM248, SEC63, NLRC3, CHR7-53843980, MTHFD1L, SCAI,
LOC149134, PIM2, CHR15-46952958, CHR14-50935216, CHR16-18491891, COPS2, METTL8, SHLD1, TMEM106B, NUP155, FAM177A1, LIN9, SP4, EPC2, IFITM1, CPNE2, DHPS, CHR18-29674567, CHR14-66480603, MARCHF3, CALHM2, NBAS, LAMTOR3, PLEKHM3, CHR9-42436520,
AQP3, CHR15-60061607, TXNDC12, MTR, MTFR1, CHR5-64712049, PAK6, SLC44A2, EIPR1, IGK, CHR12-123833647, CHR3-14436257, CHR10-74842353, RWDD1, TCF3, TMEM263, TLK1, CACNB4, OR4K5, EEPD1, PEX19, AF364863, LGALS2, DSCC1, TPST2,
AGO3, TMEM51-AS1, RAD54L, DONSON, CD2, CHR2-43318632, CADPS, CHR11-10420863, EPB42, CAB39L, NDE1, BTBD7, CHR5-177483279, ZNF430, CHR11-46801678, CHR17-71535, IL4R, TTBK1, ISCU, OSCP1, MITF, CEP295, RAD51, CHR20-43509775, NOC3L,
GON7, CHR14-36700978, KIFAP3, CHR17-22024059, EVI2B, RCOR3, LOC100131796, EIF4H, LOC339524, UTP25, UAP1, MGAM, ARHGEF7, CHR6-107055691, SURF4, SLC43A3, ZBTB25, CTSB, MANBAL, IQCK, SUPT4H1, MAGEA12, RANBP9, GALNT10, LPP,
USP39, MS4A3, CENPP, KRT13, ATP5MJ, NREP, C1orf162, TNFAIP8, CNOT1, CHR8-90913052, CDKN1B, H2BC17, GTPBP8, YEATS2, TMEM60, ARID1A, RRP12, TXNL4B, RC3H1, POLK, AKR1C4, ERGIC1, AK098358, AHCTF1, THUMPD2,
SUV39H2, NIBAN1, RBM19, FUT1, CHR6-602322, NFE2L3, CHR4-76750742, CALM1, FLJ41327, GDF11, KLHL9, CDC34, PDGFA, PDCD2, HSPA4L, TTC21B, ELOVL1, PDHX, CHSY3, SLC39A6, KIFBP, DNAI2, CLCF1, ZNF445, CHR6-33065072,
LOC100132099, CCDC50, NOL6, CCDC144CP, HPSE2, IRAK3, FLRT1, MS4A15, SCARNA4, KMT2C, RSL1D1, CHR9-95583360, MEGF6, ICA1L, OLIG2, DIS3, ZMAT3, HSPA2, CHR9-5098340, TUBB4B, LRRFIP1, TMEM9B, ANKRD28, RAB23, ARHGEF40,
ZSCAN26, MRPS2, ATP5PB, RAB5C, PEF1, CHR1-229317401, ELMO1, OR13F1, POGZ, PUM2, CHR19-23415098, OR10H4, ADAMTS4, TBCK, GPX7, CHR13-38429107, ZNF354B, RXRA, ERC1, SLC22A14, CHRX-36981498, TMEM41B, CHR17-55822633, WWP1, CNOT9,
GPATCH2, CHR15-26254221, JADE1, KICS2, VSTM1, GPT2, CHR16-29448921, GFM1, TMCO6, SIAH2, SCRN3, PHIP, UBE2Z, MB, CNNM4, CHR1-173938574, CHR10-43964121, LOC100130916, ADAT2, MSH2, ST6GAL1, NDEL1, PHGDH, CHR7-128267329, CHR10-75061642,
CDKN2AIP, CHR3-101296275, RBBP7, RAD1, ETS2, CHR7-7142312, CHR4-57684480, KLF4, POLR2D, CHR11-114397953, CHR22-26786748, CDK2AP2, CHR20-55935115, POLR3H, C1GALT1, TIMMDC1, FARS2, LRRC61, INPP5A, MAPT, XBP1, ANKRD20A8P, ATXN7, AF269286, DHRS7,
USP34, CHR4-26704010, AK098314, CPA3, CHR4-56407002, PRDX2, CHR1-8266647, ATF5, P2RY8, PATZ1, ANAPC1P1, MROH8, CHR13-78197605, SOHLH2, WTAP, SNAPC1, GINS2, ATP11C, VTA1, HS2ST1, DPF2, AF130093, YTHDF1, NTAN1, SLC35D2,
PHF2, MS4A14, SIK2, TRAM2, DMAC2L, SLC23A2, CHR6-71892421, SUZ12, CHR5-134262220, CHR7_GL000195_RANDOM-37534, HSPA1A, MMGT1, TMA16, TMEM245, PCMT1, CHR7-64526510, PLEKHA5, CHR4-34967966, LOC100128840, LIN28B, CHR7-12916507, CHR15-32220637, APOC2, NUDCD1, RUFY2,
SNORA58, RGN, CHR3-98627408, FAM133DP, DPPA3P2, MRPL9, IARS1, CHR11-34210820, AK024372, GLRX2, SNHG17, ADIPOR1, MRPL13, TM9SF4, MT1DP, TAS2R10, CHR8-67413546, CHR12-66686794, TAS2R5, DYNC1I2, ITGA5, LARP1, TIMM21, SPRR1A, SMN2,
AK097085, DUS4L, NCS1, AK4, CHR14-107283264, WDR72, TRAPPC10, SCARNA13, CCR10, RPS15, ATXN3L, CD79B, LRRTM2, CHR1-149680280, PWWP2A, WASHC4, CAGE1, LYRM2, RPS20P27, SCFD1, SYCP2, CHR13-82265213, NUDT5, ARFGEF1, MRPL35,
HAUS1, CHR7-51784626, RNF151, CHR8-101695797, GPBP1, DYNLT2B, CACNA1E, BRD1, SGTA, CFAP61, FGD5, DNAJA1, UGGT1, RBM45, CHR2-217216225, VEZF1, GZF1, DGKK, CXXC1, TTC23, DPH3, CHR2-232299140, GDPD1, EI24, TMEM14A,
RSRC2, LOC392364, CDCA7, KAT2A, DCLK1, CHRX-28988926, EMG1, CHR2-37662749, TRA2A, HASPIN, CHR2-231616962, MYL12A, DSTN, FLJ16734, TRIB3, ST8SIA4, HYCC1, SH3PXD2B, STAMBP, PSMB5, HMOX2, TMEM181, CHR5-140859192, STMN3, CHR18-55345925,
FTO, OR2Z1, STBD1, ZNF490, HABP4, TMX4, MBTPS2, BCR, MAP1LC3B2, BTRC, RAB7B, CLIP1, SNORA68, DDX52, XPO7, ALMS1P1, CD33, VIRMA, SPATA13, CHR5-21884421, RAB38, INF2, LY6G5C, MC3R, ZNF593,
COG8, NPAT, CYB5D1, SLC35G1, EIF1AD, MIGA1, FAM27E2, BRD9, SMCHD1, TEX2, UPF3B, BICRA, LRRC59, CHR9-19073916, CHR2-128825473, AKAP11, LRRC8D, TEX10, CHR5-138557526, RPS26P11, NSMCE3, RPAIN, CHRX-24448037, AK027150, NHLRC2,
FOXJ1, X72308, NME1-NME2, NIT2, CHR18-20584825, KBTBD13, TMLHE, LRRK1, IER3IP1, CHR10-38712656, PGK1, CHR6-158859120, ZNFX1, COX7A2, ATIC, ARPC2, ERCC2, SIX4, C4orf33, MEF2A, KRT9, CHR2-4992973, SSX2IP, NDUFA8, TPRG1L,
PLPP5, CHR1-87919056, POLR2H, FGFRL1, LOC100132014, CHR13-78929463, LINC00537, INTS9, GLCCI1, CACNA2D1, LOC100133091, SESN2, RPP40, SPOPL, PSMD9, BOP1, PLXNB1, SNORA3B, CHR21-40723036, WDR44, MON1A, MCTP1, DENND4A, MLF2, ZNF726,
CHR19-14975535, CHR13-21186477, C15orf61, CHR7-129124480, MUSTN1, ZNF383, ERGIC2, KAZN, GPR183, CHR16-2652457, TENT4B, HUS1, FOXJ3, TMEM183BP, TFDP2, NAXE, CHR18-43569911, SMG8, NAA15, RBM28, CHR18-21750587, MTBP, SLC2A12, NFYA, CENPC,
SPANXN2, PRY2, MAP3K20, ATPAF2, TMEM14C, CHR2-55513262, SF3B3, DYNLT1, ZNF273, CHR8-124278985, TTC33, ZSWIM3, SERTAD3, LOC388692, NT5C3B, KIAA0586, MIS18BP1, OR2AT4, SHPRH, CHRX-49935941, PLPPR2, ZC3HAV1L, AUH, FOXP4, NDUFB9,
ARL1, SUPT20HL1, MRPL58, ZBED4, STT3B, MRPL20, CHR11-130174609, TPRN, KRTAP21-1, TOMM20, P2RY10, MRPL42, NPM3, NCBP2AS2, ANKRD42, CHRX-134808577, LRTOMT, AMOTL1, EIF3J, GUSBP4, CHR1-143687519, ZFYVE19, TTC1, TXNDC17, ARL5B,
STAU2, FAM222A-AS1, KDM6A, SP140, ZNF613, IDH3G, CHR1-86058039, CHR4-185220800, CHR10-73980608, CHR8-73931283, GPR146, NPAS4, SPMIP3, METAP1D, HMBOX1, CHR2-42865186, SOS2, GUF1, AF274942, CHR1-148605072, STAT3, TEC, CHR1-156787749, ZNF140, SYBU,
MRO, HSPA14, ACTN4, LYSMD3, ZP2, HJURP, CILK1, CHR17-56757051, CTU2, FAM53B, DLG5, ITGB1BP1, CHRX-104653561, TBC1D23, LOC729668, TMEM255A, CHR7-107010778, CHR8-124270797, CHR12-25593903, TAS2R3, CCDC93, DEPDC4, ADGRB1, CHR7-66072093, DZIP1,
CLMB, RTF1, CHRX-142518780, PMPCB, RBM15B, PALS2, NR2C2, CHR11-57794283, ZNF788P, CHR15-102303834, SNORA2A, DLL4, DPP8, TUBGCP4, MRPL52, TEFM, CHRX-135216579, ZNF567, NEDD4L, CHR9-38190502, CHR2-62492232, ANKRD36BP1, ITFG2, KIFC1, GPR68,
CHR11-119527122, GPR75-ASB3, CHR14-75487567, SLC12A2, CHR10-94470365, KAT6A, IYD, NOL7, CHR19-45550819, RAB11A, RANBP2, WWC2, HMG20A, CHR15-45647083, CHR12-42792450, ANP32B, C2orf42, TMEM267, TMED5, ATL3, CRYBB2P1, DZANK1, UBR4, POT1, HELZ,
LANCL2, OSBPL5, BORA, RDH10, CHR12-108044667, GID4, AGRN, MPP1, FAM215A, RNF214, LAT2, INTS11, PIP5K1C, CDC5L, TAF1A, CAPN2, HSPA5, CHR2-178210689, CHR3-37383236, IL2RG, SYTL3, CHR6-28111354, SYDE2, MTMR11, ASB8,
KRR1, NIPBL, SRF, AK128523, CRSP8P, EIF5A2, WDR76, TSC1, CHR5-17117795, ZCCHC4, RIC1, CHR20-6048543, CIRSR, CARNMT1, WBP11P1, HDAC3, PRDM10, ZNF649, CPAP, TAF11, UBE2E2, CCDC117, SEC22A, KIF20A, H2BC14,
METRNL, HMBS, E2F1, ZPR1, ISG20L2, MAEA, MARCHF8, CHR5-156087446, CCDC127, TBC1D15, CHR1-227681557, H2AZ1, RAD51B, GCNT2, PSMC6, ELOF1, PPIP5K2, PRLR, SETD5, CHR4-40084726, CHR1-237145008, TNFAIP1, ANKRD26, PPT1, CHRY-14394466,
ZNF37BP, THADA, PDCD11, XIRP1, ZNF100, CHR13-41928795, FBXO22-AS1, TGS1, C19orf47, ARL6IP1, LOC494127, CHR4-144271270, ZNF681, TRMT10C, G2E3, DAB2, DLEU2, PRORP, PTP4A2, AB062477, PDXP, GSTM4, LGR4, CHR8-120903469, AVEN,
NARS2, TNFAIP6, CHR5-143915233, PRR19, ING2, CHR19-96511, GAFA1, ZNF92, H4C13, MSANTD2, CASD1, GFPT1, FBXL20, TRPM2, PPIL3, INPP5F, DMC1, TMEM201, MPHOSPH9, CHR1-91123520, EP400, CHRX-102028199, VARS2, AF090894, CD3D,
CHR6-52955298, CHR20-44051155, USP42, CHR20-21405679, SLC35B4, CHR19-50267887, RNASEH2C, ATRX, CHR5-6848575, INTU, VAMP4, RAB6B, NBPF22P, ZNF708, CHR10-61922060, CHR6-149915895, ABCE1, LOC339803, PEMT, ALG9, CHR3-31836432, GABPB2, SLCO2A1, TMEM179B, CSGALNACT2,
ZNF343, RAB8A, CHR2-39111807, SMYD3, NOCT, EIF4EBP2, LRP5, KDM7A, CHR16-1039162, RNU5A-1, SMG1, SNORD36B, PHF8, CHR15-44989628, MAD1L1, JUNB, NHSL1, MBOAT1, MAPK1, FLVCR1, C16orf46, IGF2BP2, SKA3, CHR5-153729285, COPS4,
SH3RF1, NOL11, STRIP2, CHR3-133429016, CLDN20, BSX, SLC25A46, ZZZ3, RUFY3, GAB2, CHR9-42366827, OR13C8, HSPA4, RRP1B, CHR1-147920821, FAM170A, BEND6, LRCH2, SCD5, CD46, BTBD8, CHR1-693715, H4C6, ZFP92, HMGXB4,
RMC1, GABRG2, KAT6B, SNORD77, SUCO, CERCAM, EAF1, ARID1B, CHR9-5095226, POMC, GLYR1, CHR1-219935217, CHR14-75668872, PURG, ZNRD2, UTP14A, TAF4B, SELENOK, OR2D2, HMOX1, LOC100130015, CAMSAP2, CHR4-7114126, SIK3, LOC100288594,
DHODH, CHR2-187367356, GAPDH, MCM10, CHR9-45949453, RNVU1-7, CHR17-10789702, CHR4-22120712, TOM1L1, CHR1-156955841, TECTA, TIMM8A, SCGB2B2, NCR3, EPC1, CAPN5, MPV17L2, SLC41A1, CACNA1A, YWHAB, WIPI2, UBQLN1, COMMD9, DIP2B, RTRAF,
COPS3, EBNA1BP2, CHR7-100128273, COQ3, DUSP3, SSBP2, LINC02249, CHR8-33827405, USB1, OSBPL3, FLJ23867, PHACTR4, CHR21-47945635, BLM, IMPACT, ILF3-DT, DYRK2, SLC13A5, POP4, SCAMP1, TMED6, PPP4R3A, RPAP3, DEFB124, NDUFB10,
ZNF382, ZNF546, CEP135, ZNF451, COA6, NSMCE4A, ERVK3-1, CNTD1, SLC25A5, MGC72080, CHR10-25682771, WT1, CALML4, XRCC2, SULT1A1, MTIF3, CCNH, NRARP, TMEM260, AK098235, FBXO3, H4C4, PNO1, SNX3, GIT1,
CFHR1, ASXL2, CHR20-23976621, ZFP69B, TTPAL, CHR3-37134725, DPP9, CHR6-111329579, F2RL3, TP53BP1, CHR7-156664912, NFAT5, MIR186, ASMTL, SETD9, RALGPS2, RBM18, FTH1P3, CHR22-50918940, SNORA5A, DAB2IP, CACUL1, CHR1-173833360, CCDC125, THAP12,
UBE2S, CHR12-56982405, CTDSPL2, CHR3-40540494, DES, BDNF, LINC01963, CHR6-128905634, PTP4A1, PARD3, KPNA4, CHR10-124105308, FCHSD2, INTS13, C3orf62, LOC100131792, AK024680, ZZEF1, CHR2-130961948, CEP78, PARN, OR7G1, CHR18-23946370, RXYLT1, IL1A,
SLCO3A1, ZNF621, HELQ, TFR2, MYO5A, NFATC3, PITRM1, CFAP47, LRWD1, MRPS30, CHR3-193342088, QPCTL, COMMD2, ZNF772, RPL35, SEPTIN7P9, ARL15, SNORD12C, CHRX-102041740, MXD1, EIF2B3
